# GSE139540 0 V 2 MENADIONE HUMAN

Organism: Homo sapiens
Source: Enrichr library RummaGEO DrugPerturbations 2025
Set type: genes differentially expressed after treatment with a drug or compound
Resource: https://rummageo.com/

Up-regulated or higher (1186):
FAM174B NFATC2IP TIMM17B NDUFAF1 ZNF878 CCDC28B PABIR1 ZNF224 FCHSD2 SNAP23 GINS4 BCL2 PTPN7 MOB3B LEF1 MRI1 GALNT11 PBX2 EXO5 GOLM1 CGAS ECPAS SECTM1 XCR1 BUB1B-PAK6
GLE1 FLAD1 TGM2 TAC4 SLC25A38 RTL10 TEX46 AP1S1 ACP7 BDH2 SLC37A1 MYC CDK5 CNTRL ST7L CAMSAP1 GLRX3 TSPYL1 CREB5 TFPI NINJ2 CORO1C PPP1R15A HADH LARGE1
SLC35E2B AKR7L ATP6V1G1 ZNF718 ATP6V1H DNAJC2 MNS1 PGAP4 SHC1 SPATA7 ZNF44 PEX5 UQCC1 CBY1 IRAK1 PPP3CA SLC5A6 UCK1 PALM3 ZNF738 ZNF672 MBD4 GFOD2 ZHX1 UAP1L1
MON1B RASA3 ZNF232 GAB2 LTK PFDN1 SLC39A1 GLUL IL11 PLEKHA4 NQO2 ZNF830 STARD13 BRD4 ATXN7L2 CSRNP2 SPIN3 FRAT2 LRRC8A FOXRED2 ZNF836 STRIP2 VAC14 ABRACL RPL4
SLC16A2 HRNR MARK3 DENND4A ZNF85 PIP4P2 TPM4 CCDC32 NATD1 SPSB1 NAV3 LACTB USP20 EIF2AK4 RNF145 PRRC2B TACC2 ASGR1 ARMC9 ZNF420 SMARCD1 WDR31 IFRD1 WDFY2 ZFYVE26
PLPP5 XKR6 NIPSNAP3A SGK1 GEMIN8 NIPSNAP3B CLPB NFKBIZ MPPE1 UROD PHYH PPP1R18 ZNF790 TRUB2 ZNF140 SPRYD3 ITGB1 MARCHF8 POLR1D RIDA TLCD2 GLIPR1 PRMT6 KIF7 MANSC1
ACE ZKSCAN7 MAST4 TMEM63A ROBO1 PCK2 S100A11 ABL2 RPS14 ZNF350 RPL17-C18orf32 SYAP1 RNF19A CGREF1 RBPMS SPOUT1 NKX3-1 HIVEP2 PPM1K ARHGAP44 PEA15 SOCS3 LLGL1 TMEM185B CCN3
ZNF79 CREM CLK4 FBXO32 CHCHD7 WDR45 PWWP2A ZNF710 C1D SNN C17orf67 SF3B3 FXYD5 CDC123 IFT57 THOC6 TMEM268 PRDM5 C2CD2 S100A2 ZNF669 COPZ2 TGFB3 CES3 DUSP14
ISCA1 TAX1BP3 TRIP6 GADD45A H1-3 PTGR3 HGH1 NUB1 ACOT1 TSPYL4 ZNF474 ZNF462 NT5DC2 NDUFA12 RPS11 ZBTB43 PKN3 ZNF735 LRRC34 SPRYD4 GRAMD4 C1orf56 ENTPD2 DUSP3 NCS1
ABCD4 STRBP ZNF473 PXK ATF5 CCDC116 PNRC2 QDPR REXO5 RABGEF1 SARAF CSRP1 MICALL1 GPANK1 TXLNA ILDR2 NETO2 FAM216A ZFP36L1 CASP3 NRBP1 DMAC1 NFKBID VPS39 MAP1LC3B
MAGED2 FRMD6 RBM4 DBNDD2 EXT1 SLC25A25 SLC27A4 FN3K MX1 PRKCQ FAM221A MSANTD3 GTPBP4 MOB3C SELENON LXN PPY USP36 AARS2 ZNF254 PRDX2 ZNF7 SCAND3 RNF152 MAPKAP1
SEC61A2 NDUFS2 MOAP1 GCDH MYO10 DPM2 SERAC1 HGSNAT SDCBP OXCT1 TRMT6 TXNIP AKT3 ZBTB34 ALKBH3 HILPDA PHF14 RGS16 SLC46A3 BAZ2A UCP2 NMI ARAP3 FPGS DNAJC12
SH3RF3 ZNF548 TRAPPC2 POLE4 ZNF785 SLC6A4 SURF4 STAT5A BACE2 MOK C1QTNF1 SHANK1 RSU1 CDKL3 ALDH9A1 GRK5 ZNF724 VTI1B ADAMTS9 KHNYN CES2 HUNK INVS TGFB1I1 TBC1D3G
MCCC2 CRY1 RBM23 ASS1 AGMAT SLC71A1 ACAD11 GSTK1 ZBED1 SMAGP GATA4 ZNF250 MAML3 SEPHS1 DUSP12 MED27 CORO2A PCDHGB4 PI4KB KAT2A AMPD2 UBE2Q2 ZNF891 AMIGO1 C6orf120
NRP2 ST6GALNAC4 GOT2 AUTS2 ARNT2 CDK20 SERPINB1 GUCD1 LMO7 GPAT4 IKBKB SLC7A2 SATB1 ERP44 DUSP16 PURA EMP1 MCL1 CAMK2N2 RAD51D EVC PNMA1 THRA CKLF ERICH5
NHLH2 WASHC2C SERP1 ZDHHC11 TOMM40L KDSR THNSL1 NUP188 MTRF1 ZNF10 TMEM145 TCEAL1 NUDT9 CDKN2B CD68 ZNF69 GALNT6 ARHGAP17 TRPS1 SEPTIN6 MGST2 BLOC1S3 APH1B FBXL4 C6orf136
ZBED8L FXN ZNF526 CTSL DNAAF19 LRRC8E MLKL TPT1 PCDHGA5 ERGIC1 PITX2 TSGA10IP PCDHB8 SCO1 ZNF510 LRRC27 FGF9 TXLNG DPY19L3 SHF H2BC9 SRFBP1 NTMT1 TGIF2 ARSJ
RTF1 SUSD1 HERC3 NDUFB2 ZNF253 MEMO1 WNK2 ITPRIP SMAD9 ZEB1 CMTM3 PLEKHG2 CORO7-PAM16 FKBP11 SPTBN2 BEND7 PELI3 PCCB TOR1B SLC41A1 FUT4 TRIM4 MCCC1 PFAS ZNF439
ISG20 RNF227 CYB561D1 ZNF571 SEC14L3 NANS NUDT19 GUSB ZNF501 AADAT RPL15 SARM1 FOS MED22 GSTM1 ZNF300 RRP7A CDYL2 ZNF440 GATAD1 ATP6V1F FANCF UPP1 TSC1 PRDM2
KCNAB2 CRAT SLC2A10 CENPH COPS8 H2BC4 F8A3 ZNF675 PARP12 GSTA4 FBXO33 EXD3 CRMP1 TANGO6 ZNF136 XPO7 ZNF32 ICAM1 IFI27 SUPT20H QSOX2 FOSL1 RIPK2 HDAC8 FILIP1L
CFAP157 DDX23 DOCK8 PLCG1 RAB11FIP5 COMMD5 CNTNAP1 PPP1R3B HCFC1R1 EEF2K DHFR2 H3C7 PEX26 PLBD1 CUL4A LIAT1 SCAMP5 HEY1 GOLGA1 S100A13 IRF2BP2 JRK ARFGEF3 MINDY1 TDRD7
SETBP1 DOCK4 HSPA9 ST6GALNAC6 SNX24 UCK2 ISG20L2 SIMC1 ERAP1 STRADB NSMAF ANKS6 SLC2A3 BIVM IL17D FKBP10 KATNB1 AK1 SMARCAL1 IPO4 FHAD1 CAPRIN2 ZNF618 GALK2 OCIAD2
TRIM14 SP100 GSTM3 MTA2 ZFP69B EEF1A1 OXA1L DGKE NOL6 ARRB1 ZAR1L COA3 TRIM44 AK6 CDK17 RBM19 KBTBD11 PPM1F GTPBP1 RPS20 CASP1 VPS53 DYNLT2 GLYR1 CHRNB1
SENP3 ETFRF1 POLR3K ZNF441 PSMB8 PTPRA SCCPDH TBC1D13 IRF5 TNPO2 PDZRN4 PRXL2A SERPINB8 NXF1 PROCR SND1 FXR2 DLX1 CACNA2D1 HADHB WARS2 TOMM34 GPR107 GNA15 ALAS1
SPDYE16 SPOCD1 CEBPA SLC35F6 PHC2 TPP2 FTL ASB8 LDLR RBM28 CCRL2 NUP214 TMEM106C TAF3 FGD1 DMRT2 SPRY4 MBLAC2 ASB1 MICAL2 CDKN2AIP ZNF112 TTLL11 ALDH4A1 CCDC22
LAMA1 HEG1 ORAI2 UBA1 SPRY2 GNPDA1 MMP14 MARS2 TXNDC15 ABCC5 IL32 VWA5A RORA CHORDC1 PODXL DGKI BATF3 PARVB WDR37 ZNF567 CCDC28A TMEM203 ABCF2 FEZ2 ARMCX2
TOP1MT VAT1 RNF170 ATP5MF-PTCD1 ALDH18A1 MEPCE KIAA1549L CNIH4 ZBTB26 PUDP SMAP2 COL27A1 MSL3 FAM120AOS LARP1 ZNF615 RAB11FIP3 DEGS1 CNDP2 CASP6 ARRB2 EFL1 CTTNBP2NL CCN2 PPIL6
TAF6 SLC35E3 KCNK6 DECR1 DFFA INAFM2 ZER1 UAP1 RGL2 CAPN2 ZNF234 EWSR1 SUPT7L VOPP1 PAAF1 PKDCC NRARP FOXA1 LIMCH1 SPTAN1 RPL26 IRX2 TRABD2A PRXL2C GFPT2
PBX3 AIF1L ZFP37 CCDC159 APLN HIGD2AP2 BAX TOGARAM1 WDR83OS FAM241B ELOF1 RGS4 APBB1 FASTKD5 VARS2 EGFL7 FAM78A FOXP1 PACS1 TLN2 TIPARP ENTREP3 ERAL1 NFKB1 ECHS1
ACAA2 MOCOS COMMD7 FKBP15 TMLHE GPT2 DNLZ ST3GAL4 TCEAL4 MT2A MTSS1 NIT2 PDCD4 ZNF260 MT1X CYB5R1 PCDHB14 SHISAL1 ARG2 CEP250 PTCH1 SLCO5A1 SFXN3 HNRNPDL C9orf40
PLAAT3 SCAF4 ZNF251 RIC8A ICAM2 COX18 ZNF490 KIAA1549 LRRC61 CASD1 TARS2 NPL RPL26L1 SURF6 ALDH5A1 BRD3 CUBN EXOC4 SERPINE1 SUMO2 HRK SLC43A1 DAPK1 USP25 ZNF432
ZNF493 TOX4 NEMP2 DLC1 GIT2 PCDHB11 PRRT4 DUSP2 RAMACL TFE3 EEF1G PRR5L ALAD TRERF1 RILPL2 ABCF2-H2BK1 CAMK1D IFI16 NES LIX1L CHMP1B LHX4 ZNF578 ZDHHC9 SLC25A13
EGR3 ARHGEF2 ZNF585A ZNF514 PIGM CAMLG LNP1 AFG2B BAK1 SSR3 PCDHGB2 SEMA4F IFITM2 GSTO1 TEAD2 BTN3A2 PDPK1 CDKL1 ANO7 ZCWPW1 TTC28 COPS6 PTDSS1 CRTAP STAT5B
FAM120A GLS2 MAX ACTR3B ARHGEF28 NAAA CIAO1 MRPL50 KLHL24 GLTP CTSC ZBTB49 TUSC1 RAP2B RAB3D ZNF737 FAR2 CLCC1 SUN3 KDM5C ACD SERPINB9 PTPN18 NABP1 IFI27L2
ZNF605 RAB15 ZNF17 QNG1 DBF4B CASP4 RFX5 TLE4 GTF3C6 TIMM23 NIT1 IQCB1 ALDH1B1 RPL7A C19orf12 ABI1 CD36 NFIX ABCA3 RYR2 RIMS1 PLEKHA2 TRIM56 HEXA STX4
ZNF91 ARHGAP24 NPRL3 FRMD4A BCL10 PIM2 PSMB7 AASS PPT2 SLC4A8 HOXC8 INHA GRINA HOXB9 ZNF875 ACAD8 ZNF266 TMPRSS4 UCHL3 SLC38A7 ZNF655 ETS1 PHC1 NCOA7 HDAC7
SLC38A4 SSBP3 TMBIM4 PHF8 SLCO3A1 BNC2 POU6F1 AXL RIOX1 STAP2 NME6 DHTKD1 CA12 CSF1 OSBPL2 RTCB ACSL1 ZNF527 ZNF419 PMPCA KCNH8 CCDC171 PDE4D FHL2 ANGEL2
MGLL ZNF563 SIPA1L1 TAGLN PDCD7 EXOG GIGYF1 MYD88 SSU72 PRTFDC1 RMDN3 RAP1B ZNF844 RSRC2 POMT1 ATF6B TP53INP2 TIMP1 NUDC PCDHB2 HDAC9 ZNF114 PRPF18 ZNF26 MEX3A
TDP1 ST3GAL1 ZNF84 ECH1 CHDH SEC16A LPIN2 CARD6 ZNF557 FAH STX1A F8A2 CEACAM19 KDM6B MRPL16 IL15RA ENY2 PPP1R3D ZNF550 ZNF583 SLC35G1 TMEM109 SLC25A44 SH2B3 ZNF284
SEMA3D MCUB TBC1D1 ITPKB SH3BP5L PIK3R3 GLRX PODXL2 APOBEC3B MXD1 PLPBP SLC38A5 POU2AF3 ANKRD13A ZNF850 GNAL AK8 WDR5 OPTN MCTP1 MID2 EIF1AX RAB38 RAPGEF1 JMJD4
DYNC2H1 HMOX1 PCDHB7 SPEM3 PRDM8 ZNF717 DNAJB6 DRC9 METTL9 ATL1 THOC1 PHKA1 CORO1A GABRB3 USP28 ALDH2 OSGEP ABITRAM NIPAL3 TTC12 CIZ1 LIF BST2 MGMT RPP25
HOXC10 RAB36 KLHL9 TPM1 LRCH3 HS3ST3B1 HIP1 EID2B VIM RRP8 CCNJL EPC1 TTPAL ZFP69 EPS15L1 FBH1 ZNF681 CHPF2 GPR63 NDUFB1 SLC35A4 DUSP7 CUL1 GDI2 ZNF331
ARRDC4 UBE2D4 PFKFB3 ERVK3-1 PRKX SOWAHC SEPTIN8 NDUFA8 NDUFAF2 BRD8 DMRTC2 LGI2 STPG1 GSTT1 STK10 RHOBTB2 DOCK11 EDEM1 HNRNPUL1 C9orf78 ELOC LMBRD2 FRAT1 FAM131B TNFRSF14
BCL11A COLEC11 RRP1B SWI5 BTBD10 GOLGA2 TSHZ1 STAT6 ZNF23 SIRT3 PROS1 FBXW2 ZNF888 PRDM4 ODF2 ERAP2 NCR3LG1 CHD3 FMNL3 NOM1 HMGN5 FOXO3B REEP2 TP53BP2 UFC1
TOR1A IRF2 ZNF133 ACTN1 TRIM32 TMEM14C IPPK BHLHE41 SMARCD3 SMARCA2 URM1 EXOSC6 CCDC136 PLPP6 DYNC1I2 PLCXD1 CDC42SE1 DNM1 ZNF3 RWDD4 MGST1 TBX3 ZNF616 LONRF3 CASP10
THYN1 XRCC2 SEPHS2 HSD3B7 ARHGAP31 MPHOSPH8 FAXC TGFBRAP1 ZNF607 CHMP4C CERCAM ZNF329 LPIN1 CYP20A1 RPL30 PSMD2 HERC6 SNX33 LPCAT1 RPS6KL1 POLR2J3 ARPIN-AP3S2 RBM17 ARPC3 TMEM70
BDH1 PLAUR PPM1J LAMB1 MECOM ANTXR2 REXO4 MRPS14 HBEGF MARCKSL1 TMEM71 DOLK ENSA TMEM98 RALGDS DYRK3 ZNF394 B4GALNT3 DCAF4 MIMS2 FOSB ERCC1 TESC ZNF506 SLC1A4
EFCAB6 CA13 RASSF4 MVB12B NAV2 ABL1 B3GAT1 GDF11 SYK KHK ZYX

Down-regulated or lower (522):
NR1D2, NCAPD3, KLK1, ID2, CASP7, NKX6-1, PEG10, PHOSPHO1, EREG, GCSH, TMEM200A, DUSP4, LHX2, AFAP1L1, MOCS1, POPDC3, GPR15, TRIM16, MYEOV, SLC39A9, PYGL, DNAJC15, IER3, NFE2L1, ABTB3,
MAL2, IRX3, FOLR2, SNX18, PRSS8, SERPINA1, CYB5B, WNT10B, VPS41, SLIT2, FANCD2, RHPN2, CD109, ACSL5, TGFBR2, MYH10, FTO, SH2D5, TRIM37, STOX2, HS6ST2, NGFR, CCND1, MMS19, DDIT4L,
PBX1, ARL4D, PCDH1, CNKSR1, DHRS3, KLK5, AARS1, MAGEB2, ARFIP2, LRRC9, DZIP3, PAQR5, KLK6, EMC1, EZR, MAPK1, DIRAS1, CCDC9B, MKX, KRT7, CYB5R2, GDA, SUN1, PLA2G7, RNF128,
PDCD11, OVOL1, ZNF518B, BRD2, WNT16, LMX1B, STXBP6, BEX2, CYP2J2, UBFD1, PIK3R5, MALT1, AGAP2, HLA-DRB3, ARHGAP26, SHROOM3, EOMES, NKX1-2, SEC23B, INAVA, MEGF6, OR51B2, CYP1B1, C1orf116, SLC8A2,
SYN2, OR51B5, TBC1D30, TES, CLDN7, ADAMTS10, HMGCS1, RDX, HMCN1, GRID2IP, LMAN1, BDKRB2, PLK2, LAPTM4B, PRKCH, SLTM, TMT1B, BMP5, GLI2, KHDRBS3, IRAG1, OPN1SW, HLA-DRB1, NKX2-1, TSPAN5,
CCR3, PWWP3B, TRIM10, FXYD2, DLX4, CPM, NXN, PRIMA1, SLC27A6, TAF4B, DSG2, CRYBG2, AP3S1, RNF43, BMP4, PDLIM5, HERC5, MSRB3, ELOA, PROM2, POFUT1, SHISA8, MRGPRF, APBB2, FBN3,
HEYL, COL4A6, TTLL7, HEPH, ARL6IP6, HDLBP, HHEX, GPSM2, IGFBP5, EMX1, RBMS1, EHF, PCOLCE2, TRIM59, SLC39A11, PARD6B, TSC22D1, CDO1, SH3KBP1, ISYNA1, ETNK2, ATMIN, DYNLL2, KDF1, CCSER1,
BCAR3, ATP2B4, NSD2, TNFRSF21, AFAP1L2, SCML2, DUSP28, ARHGEF4, GRHL2, PTRH2, ITSN1, KITLG, TSPAN14, ANKRD24, CDH15, B4GALNT1, RUNDC3B, APP, CPNE8, ARHGAP18, ITGA6, BANK1, PLPP6, KCNJ12, PEDS1,
RIPK2, SLC10A4, EDRF1, RTN4RL1, PARP2, NME5, HCN4, DDR1, KLHL13, VANGL1, LAD1, SLC22A31, EDNRA, FTH1, TBX18, NOLC1, TCERG1, FAM3C, FLT3, IL4R, FAM110C, TNFRSF18, DSPP, ACSM4, EML1,
GSTO2, STK39, LARGE2, CAMK4, TMEM270, PRKACB, CCDC120, F11R, TXNDC2, RTL5, HMGA1, ECHDC3, SNX22, FAM168B, RASGRF1, RECK, HMMR, MFN2, PALLD, SLC20A1, KIF20A, CACNA1H, C1QTNF6, AP1M2, HYOU1,
GALNT3, RNASE1, SORD, RET, ARL14EPL, LPAR5, SMAD3, MPG, POLR3B, RNF141, GTSF1, SEPSECS, IRX4, CRB3, ATF3, PPIC, AMOTL1, ZBTB5, F3, CIRBP, STON1-GTF2A1L, KCNQ2, TGFA, MBTPS1, FMNL1,
PPP3CA, COL21A1, MTERF1, ITPRIPL1, TMEM17, CCDC187, SRSF6, BNIP3, ATXN1, TRPV4, MPP7, MCM3, ELOVL3, TRIB1, ACSM1, MUSK, AKAP12, ARMC3, LOXL2, MAPK4, RORA, TMEM125, EFCC1, SH3RF1, B3GNT3,
MYOM3, ESPN, HPSE2, CAV2, POC5, SLC22A17, EPHX1, SFXN1, DNMBP, HTR7, OSMR, VTI1A, LGALS3BP, EGLN3, SPEG, SLC6A17, TTC7B, LINGO1, ANKRD6, VSIR, VCL, IRS1, S100A10, GBX2, ZNF620,
PDPK1, EPCAM, KCNG3, NR2F2, DTX1, ARHGAP4, TMED7-TICAM2, RDH11, ADGRF1, CASK, TBC1D9, ACOT11, ZNF449, GPRC5A, RBM24, SPATS2, PRRX2, TFCP2, BDNF, RGS6, NUP62CL, ITPRID2, CHSY3, FGF19, PTGES,
MLXIPL, NREP, ADAMTS14, CLDN4, NT5C2, CHST2, KRT23, OGDHL, HAS3, PTPN6, WDTC1, MTCH1, CTNNBIP1, ANXA10, C1QL4, FGFBP1, TMEM171, SPTSSB, PREX1, ITGA3, STN1, ASRGL1, LYPD6B, RAB31, CLCN4,
SEC22C, GRB14, SKAP1, PITPNM3, SMIM10L2B, GRB7, GPR55, FBXO21, ADAP2, RASSF8, KLF6, RHOBTB3, SULF2, SERPINE2, THBS1, CCDC184, PSTPIP2, NTSR1, SYT7, PTPN13, MYO5C, SYNGR1, EFNB2, DCBLD2, PTMS,
MALL, PTPRS, POMT2, PHLDB2, LIN7A, KCNN4, MMACHC, PHF13, HYCC1, TRPM2, CDKN3, PDE4B, CORO6, NF2, INPP4B, HS3ST6, EDA, SNX31, KLF5, RNF182, RPS6KA2, ABCB1, MYCBP2, DAB2, YY1,
HSP90B1, GALNT14, INSIG1, MARVELD3, KLF14, LPAR1, RTL8A, SLC44A5, MTUS1, ABHD10, SERINC2, VWDE, PMAIP1, OAZ2, MYO5B, CPE, RCC2, EPDR1, ADAMTS7, AMIGO2, ADGRA2, ZIC2, RABGAP1L, ZNF134, ATRNL1,
CR2, HSH2D, ATG12, UBE2E2, STC2, MLH1, CDC42BPG, SGPL1, PABIR2, F2R, FNDC10, ANKRD10, TWIST1, HSPB8, PPP1R14C, MSN, OR51B6, NEIL3, ZBTB10, FRMD5, RFLNB, SCG2, DHRS1, NUDT15, S100A14,
FERMT2, RSPH3, ATP8B1, MMP7, RTL8C, DUSP9, ASIC1, AKR1B1, CDCP1, PTGR2, SLPI, TACSTD2, SLC7A8, ESRP1, KCNS3, SPINT2, SLC44A2, ZNF280A, ABCC2, FER1L6, ERRFI1, PDE9A, GJB5, FOXC1, ADAMTS16,
HSPH1, ATP6V0E2, CAV1, CDK5R2, EN2, CYP2S1, LHX6, CYP4F22, EPHA1, CNNM2, SMIM29, SH3BP4, DPYSL5, TC2N, SLC35F3, VTCN1, COL6A2, MTMR9, MC5R, STARD4, MYO1E, MICB

Study: GSE139540
